ZFP42 KD MOUSE GSE9978 CREEDSID GENE 1334 DOWN
Mus musculus (genes given as human orthologs), ChEA3 benchmark signatures

Content: genes that go down after a single transcription factor is knocked out, knocked down or overexpressed (GEO study)

Genes (133):
- ANXA3 (annexin A3)
- PEBP1 (phosphatidylethanolamine binding protein 1)
- RPS29 (ribosomal protein S29)
- UBE2E1 (ubiquitin conjugating enzyme E2 E1)
- RPL15 (ribosomal protein L15)
- RPL7A (ribosomal protein L7a)
- TAGLN (transgelin)
- RPS28 (ribosomal protein S28)
- GNG3 (G protein subunit gamma 3)
- CNN2 (calponin 2)
- RPL17 (ribosomal protein L17)
- RPL37A (ribosomal protein L37a)
- RPS11 (ribosomal protein S11)
- NACA (nascent polypeptide associated complex subunit alpha)
- DDX39A (DExD-box helicase 39A)
- EEF1A1 (eukaryotic translation elongation factor 1 alpha 1)
- RPL36AL (ribosomal protein L36a like)
- MRPL24 (mitochondrial ribosomal protein L24)
- NPM1 (nucleophosmin 1)
- ACTR3 (actin related protein 3)
- RANBP1 (RAN binding protein 1)
- THBS1 (thrombospondin 1)
- AKAP12 (A-kinase anchoring protein 12)
- FLNA (filamin A)
- RACK1 (receptor for activated C kinase 1)
- RPL5 (ribosomal protein L5)
- RPL8 (ribosomal protein L8)
- KRT8 (keratin 8)
- TMSB4X (thymosin beta 4 X-linked)
- RPL36 (ribosomal protein L36)
- ANXA1 (annexin A1)
- RPL36A (ribosomal protein L36a)
- LGALS1 (galectin 1)
- RPL10A (ribosomal protein L10a)
- PPIA (peptidylprolyl isomerase A)
- RPL6 (ribosomal protein L6)
- CSTB (cystatin B)
- KRT19 (keratin 19)
- GAPDH (glyceraldehyde-3-phosphate dehydrogenase)
- EEF1B2 (eukaryotic translation elongation factor 1 beta 2)
- DNMT3B (DNA methyltransferase 3 beta)
- EIF4G1 (eukaryotic translation initiation factor 4 gamma 1)
- RPL13A (ribosomal protein L13a)
- HMGN1 (high mobility group nucleosome binding domain 1)
- MRPL30 (mitochondrial ribosomal protein L30)
- ANP32B (acidic nuclear phosphoprotein 32 family member B)
- RPS2 (ribosomal protein S2)
- VIM (vimentin)
- ACTA2 (actin alpha 2, smooth muscle)
- RPSA (ribosomal protein SA)
- PTMA (prothymosin alpha)
- NUCLEOLIN (nucleolin multifunctional protein)
- RPL34 (ribosomal protein L34)
- CAPNS1 (calpain small subunit 1)
- TPT1 (tumor protein, translationally-controlled 1)
- RPLP1 (ribosomal protein lateral stalk subunit P1)
- CCT6A (chaperonin containing TCP1 subunit 6A)
- RPL19 (ribosomal protein L19)
- CDH1 (cadherin 1)
- KRT18 (keratin 18)
- RPL38 (ribosomal protein L38)
- DUSP1 (dual specificity phosphatase 1)
- RPS26 (ribosomal protein S26)
- MTM1 (myotubularin 1)
- RPS12 (ribosomal protein S12)
- RPL27A (ribosomal protein L27a)
- SERF2 (small EDRK-rich factor 2)
- RPL41 (ribosomal protein L41)
- CHCHD2 (coiled-coil-helix-coiled-coil-helix domain containing 2)
- CAPN2 (calpain 2)
- RPL18A (ribosomal protein L18a)
- HSPD1 (heat shock protein family D (Hsp60) member 1)
- S100A6 (S100 calcium binding protein A6)
- RPL14 (ribosomal protein L14)
- RPS24 (ribosomal protein S24)
- CSRP1 (cysteine and glycine rich protein 1)
- EIF5A (eukaryotic translation initiation factor 5A)
- RPL26 (ribosomal protein L26)
- TCEAL9 (transcription elongation factor A like 9)
- RPS23 (ribosomal protein S23)
- S100A11 (S100 calcium binding protein A11)
- RPL23 (ribosomal protein L23)
- RPL23A (ribosomal protein L23a)
- ACTA1 (actin alpha 1, skeletal muscle)
- RPS14 (ribosomal protein S14)
- MYCN (MYCN proto-oncogene, bHLH transcription factor)
- RPS15 (ribosomal protein S15)
- RPL13 (ribosomal protein L13)
- RPL7 (ribosomal protein L7)
- DTYMK (deoxythymidylate kinase)
- RPL35 (ribosomal protein L35)
- LEFTY1 (left-right determination factor 1)
- GSTA4 (glutathione S-transferase alpha 4)
- PTCH1 (patched 1)
- RPL4 (ribosomal protein L4)
- EIF4A1 (eukaryotic translation initiation factor 4A1)
- SNRPF (small nuclear ribonucleoprotein polypeptide F)
- TPM1 (tropomyosin 1)
- CCN2 (cellular communication network factor 2)
- RPLP0 (ribosomal protein lateral stalk subunit P0)
- TUBA1B (tubulin alpha 1b)
- RPS27A (ribosomal protein S27a)
- SERPINH1 (serpin family H member 1)
- ANXA5 (annexin A5)
- PHLDA2 (pleckstrin homology like domain family A member 2)
- RPS17 (ribosomal protein S17)
- NEDD4 (NEDD4 E3 ubiquitin protein ligase)
- RPS7 (ribosomal protein S7)
- GLUL (glutamate-ammonia ligase)
- RPS10 (ribosomal protein S10)
- RPL9 (ribosomal protein L9)
- RPL10 (ribosomal protein L10)
- TPI1 (triosephosphate isomerase 1)
- PKM (pyruvate kinase M1/2)
- ACTG1 (actin gamma 1)
- APOE (apolipoprotein E)
- RPL3 (ribosomal protein L3)
- TRH (thyrotropin releasing hormone)
- SINHCAF (SIN3-HDAC complex associated factor)
- TPM4 (tropomyosin 4)
- RPL24 (ribosomal protein L24)
- SUMO2 (small ubiquitin like modifier 2)
- RPLP2 (ribosomal protein lateral stalk subunit P2)
- UBA52 (ubiquitin A-52 residue ribosomal protein fusion product 1)
- PSMD14 (proteasome 26S subunit, non-ATPase 14)
- NR1I4 (nuclear receptor subfamily 1 group I member 4)
- ACTB (actin beta)
- RPS21 (ribosomal protein S21)
- ECH1 (enoyl-CoA hydratase 1)
- SGK1 (serum/glucocorticoid regulated kinase 1)
- CALD1 (caldesmon 1)
- ZFP42 (ZFP42 zinc finger protein)
- TUBA4A (tubulin alpha 4a)
